# GSE149943_2_v_0_cd8a_mouse

Organism: Mus musculus (genes given as human orthologs)
Source: Harmonizome dataset RummaGEO Gene Perturbation Signatures
Set type: gene perturbation
Association: gene-gene perturbation associations by differential expression of genes across RNA-seq samples from NCBI GEO
Measurement: gene expression by RNA-seq

cd8aa iel ctrl replicate strain c57bl/6 population cd45+tcrb+cd4 cd8a+cd8b cd4 cre lrffl/fl vs cd8aa splenocytes ko replicate strain c57bl/6 population cd45+tcrb+cd4 cd8a+cd8b cd4 cre+ lrffl/fl spleen (RummaGEO, )

Increased expression (787):
RPL22L1 RPLP0 PIK3R2 IFT81 CXCR3 IL7R DAPL1 RPS13 IL2RB XPO6 NASP PTPRM HSDL2 SLAMF6 NCAPH CD2AP EPOP ACP5 RPS9 MARCKSL1 CPOX HJURP RBX1 CBX6 TPM4
SMO CELF2 PARVG ADCY6 H2AZ1 ARL4D FNTA KPNA2 PRSS50 TUFM RPL9 MAN1A1 CYBC1 FGF13 CLTA TTYH3 RPL15 FIG4 PLSCR3 RPLP2 HLA-DOA ZFAND3 HMGN2 VARS1 ADK
BAG2 ICAM2 STAMBPL1 RASGRP2 SLC43A1 ZDHHC1 TMEM108 RAPH1 CENPV AIF1L CD28 KCNAB2 ATIC DKC1 DYNLL1 MPND SEMA4A PCED1B TP53 DDX6 TBXA2R EMP3 IQGAP2 GPR179 CASP2
CD55 PIK3R5 CDCA7L EIF4E2 SOX4 MYB NSG2 CD247 SLC25A53 C16orf54 PRXL2C C19orf38 UBE2H PA2G4 KCNN4 EDARADD TDRP MSH6 ANXA6 SMARCD1 DPP4 SAMD3 SGPL1 TMEM37 COX6B2
RGS18 S100A6 RPL13 RGS11 RPS27L NCKAP1 EEF1G BANF1 ACTN3 TIPE2 HMGXB4 ICAM1 GEMIN6 RPS6 GRIK5 PDCD4 PDGFB SUSD1 PLAUR SNRPD3 CNN2 MADCAM1 FSTL1 RPL17 ANTXR2
MRTO4 ADRB2 RPS18 HMGA1 UCK2 ATP1B1 ASAP1 RPL27A LMNA UGCG ZNF22 CSTF2T RHOQ SLC14A1 DCK RPL34 SYPL1 PHPT1 GNG3 SERP1 ME2 RERE EEF1B2 TREML2 EEF2
DSE ACTL6A SNRPB HDAC9 C1orf21 IFITM10 CD53 GGA2 MYL6 KIF22 CYTH1 TECPR1 MEF2C CDC42SE1 AGPAT3 FKBP10 H3-3A KLHL6 TYRO3 ARL4C TNNI1 INTS13 FBXL14 ZDHHC8 MSL1
TDRD9 TSPAN6 UBE2E3 IST1 HDAC4 RANGRF LRRC23 SLC9A7 WSB2 HES1 PLK2 LYSMD2 ARL5C POLR1D CRYBG2 KLHL22 UBASH3A SIDT1 DDIT4 RPL18 NACA ABCB1 CELSR1 ABCE1 ITM2A
MGMT SLC35B2 CUX1 LFNG RPLP1 ETFBKMT MAP7D1 CXCR4 CKAP4 USP2 KBTBD11 NRAS EFEMP2 BEND5 HFM1 CDK4 FCF1 ELMO1 BTLA TAB1 BCL9L UBALD1 EZR GAR1 RPL7
NT5C CDK2AP1 NCK2 MGST3 RCBTB1 JAK1 GRAMD4 TCF7 PHC1 SLC22A16 PHF5A TRMT61A SLC18A2 AAGAB NAGLU ATP1B3 MYLIP MAGED1 CBR3 SOCS5 RPL14 EIF3E ANXA4 CD27 SLC7A5
MEF2D QSER1 FLNA NCBP1 RAB7B BZW2 RAP1GDS1 LGALS3BP SMOX RIPOR1 ATP13A2 MEN1 PALM2AKAP2 CNN3 MEF2A RPS3 EGR3 PACSIN1 CD2 DGLUCY P2RY13 SINHCAF ZNRF3 DLK2 RASSF2
FBXO17 AFF3 RPL27 NFKB1 FAM53B MAN1C1 NOP16 ANO10 CDC42 BEX2 CPXM1 KCNC1 MACIR HSH2D N4BP2 ORAI2 TM6SF1 B3GNT5 RETREG3 PRKCQ EIF3F ACTG1 RGCC PHF19 IGDCC3
WDR5 IL18R1 H2AX SPOCK2 FAU MBD3 KLF3 WDR86 TMEM176A RPL35 RPL7A CDC25B CTSD DNMT3A PGAM1 CD207 ARHGAP6 RTP4 FOXP1 TARS3 RPS29 UQCRH CDT1 PMEL E2F2
ROM1 GALNT2 ASPRV1 RNPEPL1 C2CD2 RPS2 TRPT1 RPS23 EHD3 DGKA BASP1 RPL30 INKA1 CTSL RPSA ARPC5L HIF1A LPCAT4 VCF1 USP22 TBX21 PSMG1 LYST RPL24 PDCD1
PTGIS CBFA2T3 RPL29 CD22 ARVCF COX7A2L PTK7 UNC5CL CLDND1 FAM117A JUP SHMT1 PEDS1 LRRN4 PLP2 IKZF1 IFNAR2 SNRPF NR4A1 KLF2 TRIM25 IFNGR1 HHEX NPM1 PHTF2
EXOSC6 EBF4 IMPDH2 WIPF1 MPP1 RPL38 DGKZ PITPNM2 ARL2BP RPL18A TAGLN2 SLC37A2 RPL8 KLHDC2 CLCN3 ITPRIP ARRDC5 IL17RA FARSB SAXO6 CRHBP RPL3 DYRK2 DSCAM SUV39H1
SPNS1 RPL10A EPB41L5 APOBEC3H SLC35C1 MX1 RACGAP1 TUBB NRG2 NRROS SCIMP RCC2 RARA ARMCX2 TEX15 NFKBIA CLEC1B XPO1 OR6J1 DCHS1 NT5DC2 LRCH3 FOXO1 POLG RARG
SATB1 PDZK1 PHLDA3 BLTP3B PNMT TNFRSF13B CCND3 RHOG SLA VANGL2 B4GALNT1 ADGRB2 ZSCAN12 TAF4B SKP1 RPL23A PLCB4 ARHGAP26 DAP3 RGS19 USP18 LY86 SPI1 SRSF10 GBE1
STRAP MOV10 SMPD2 GLIPR2 POGK KDM5B SF3B6 RAB4A SLC12A2 ANAPC5 FBL NOD1 LIMD2 ADH5 RPL37A MYBBP1A RPL39 DBN1 DENND2D LSM4 ADGRE5 CTNNBL1 PSMA6 SUMO2 GGACT
GRK2 PTPRCAP PPIC RPL23 RGMB KIFAP3 SBK1 EYA2 RPS17 XYLT2 TMSB10 SOX5 SERINC3 BRK1 SH3BP1 SMS COLQ SKAP1 C1QL3 CCR8 RFX8 DMAC1 NRGN HERC4 HDGFL3
TRPV2 CHST15 SERPINI1 LEF1 RNF2 MATCAP1 ERC1 PTH1R ZHX2 PRKD2 CD74 DZIP1 RPL31 AKT2 TRIM8 TCF12 VKORC1L1 RPS7 TRIM59 AZIN1 CASD1 OSBPL5 RNF144A ABHD14A MRPS18B
JPT1 KCNH3 PGBD1 ZNF296 KCNJ8 SH2D1A FCMR IMP3 RPL26 PRPS2 SPPL3 RPS21 CAPRIN1 PTER SLC11A2 PAQR9 ZC4H2 SNRPE ABCG1 TRPM1 DNAJC10 EPB41L2 ATP8B4 NDRG2 TSPAN32
USP33 SGK1 ENO3 TRIM35 TESPA1 UTP20 RPL6 IZUMO1R TNFRSF25 AMPD1 S1PR1 ARHGEF40 MEX3A PRMT2IP HNRNPAB ZFPM1 RPS19 TRNP1 RPS5 RPL22 FXYD7 ATP11C LTB SP100 PDE2A
MEMO1 PRDX4 PSME1 HSD11B1 CELF1 GLRX5 TUSC3 STK10 SMC4 RPS8 KTI12 KATNB1 TRIM65 CNGA1 GALK1 CD5 TSC22D1 ADD1 TCF3 ELOVL7 EML5 ARHGEF1 EID2 CADM4 NDC1
SRM TUBB4B TUBB3 ENG RTN3 SH3PXD2A CORO1A ARHGEF18 SH3KBP1 DUSP2 RPL35A BIN2 MCTP1 RPS15A POLR1A RPL19 SNX30 KCNQ5 HACL2 STEAP3 RRAS2 DRC10 ANXA2 MTAP FSTL4
IFI27L2 RPS4X TNS1 RPS24 RPS14 CAMSAP2 TEN1 SHMT2 EOMES TGFBR1 POFUT4 CHRM4 TXNIP POU6F1 LAX1 HLA-DOB ACTN1 ATP11B RIPOR2 MORF4L1 S1PR4 ZNF365 RPS11 FCER2 HDAC7
CRIP1 SLC2A1 ADGRE1 ABHD8 CCDC85B EEF1A1 TMEM243 PLD3 IL10RB RPS20 NUP155 IMPDH1 RPL32 RNF7 DRC1 CD52 CD226 PHF6 CRLF3 LGMN BACH2 SLC16A1 SLC16A5 SLC25A4 DNAJC9
IPO4 RPL36A RPGR MFAP2 PGLYRP1 EPSTI1 PUS7 PPP1R13B GPR174 RPL13A MAT2A P4HA1 HID1 ATOH8 MSN CD6 ARPC5 BEND4 SMAD3 THY1 ETV5 ARPC4 CNKSR3 SH2B3 ARHGAP5
HCN4 TCOF1 IGF2 EIF3H POLE RPS10 ID3 FABP5 CD84 NIP7 MYO18A UTP15 ARHGEF25 ITGB1 SUB1 GEMIN7 RPL36 APEX1 GRAMD2B SLCO3A1 RCN3 RACK1 KPNB1 PLD4 IFT80
MRPL30 RPL21 ACTB RPS3A ARMC7 RPS25 MMRN2 RPS28 GRIA3 FAM234A BAHD1 TMEM65 LTA RPL4 CPQ SPATA13 NT5C3A AGPAT5 ZYX IVNS1ABP TK1 C1QA IGSF8 RASA3 CUL7
LIMD1 SLC44A1 CCT4 LY9 ITGB2 GUSB RPS15 PPP1R14B ESRP2 ITGAL EGR2 PDLIM1 BRAP RCOR2 MIF CCT6A IL27RA RILPL2 KGD4 LSP1 CEP68 SH3BP5 EIF4H LARS2 AKR1B1
ERH ERICH1 PCBP2 ABTB2 RGS10 ADD3 BLMH RPS26 RAP1A SLC35E3 G0S2 CDKN2D

Decreased expression (787):
ABCD4, ABCF1, ABHD15, ABHD4, ABI2, ABI3, ABLIM2, ABR, ACADSB, ACOT11, ACOT7, ACOXL, ACP3, ACSBG1, ACSF2, ACTN2, ACTN4, ACTR1B, ACTRT3, ACVR2A, ADAM19, ADGRB1, ADGRF3, ADGRG1, ADGRG5,
ADRB1, AFDN, AFG3L2, AFMID, AGFG1, AGFG2, AHR, AHRR, AIFM2, AK2, AKAP8, AKIP1, AKNA, ALAD, AMFR, AMZ1, AMZ2, ANKRD12, ANKRD13A, ANKZF1, ANO9, AOAH, AOPEP, AP3M2, APBA3,
APLP1, APLP2, APPL2, ARAP3, AREG, ARFGEF3, ARHGAP10, ARHGAP17, ARHGAP18, ARHGAP39, ARHGEF39, ARK2C, ARRDC2, ARRDC3, ARRDC4, ASAH1, ASAP3, ASB2, ASNS, ATG14, ATG9A, ATP1A3, ATP2B4, ATP6V0A2, ATP6V0B,
AUH, AUP1, B3GALT5, B3GNT7, B4GALNT4, B4GALT5, BAIAP2, BAIAP3, BCL2L15, BCR, BEAN1, BHLHE40, BIRC2, BLVRA, BMP2K, BSPRY, BTG2, C18orf54, C19orf12, C2CD4A, CA2, CABLES1, CACNA1S, CAMK2N1, CAMKK1,
CAMTA2, CARHSP1, CARNS1, CASP3, CBX4, CCDC134, CCDC136, CCDC82, CCDC92, CCL5, CCNG2, CCNI, CCNL1, CCPG1, CCR9, CCRL2, CD101, CD151, CD200R1, CD244, CD274, CD38, CD3E, CD3G, CD72,
CD8A, CD96, CDC14A, CDC42SE2, CDC50A, CDH13, CEBPB, CELA1, CEMIP2, CEP15, CEP170B, CEP290, CERS4, CERS5, CFAP126, CFAP299, CHN2, CHST12, CIAPIN1, CIRBP, CITED4, CIZ1, CKB, CKM, CLIP2,
CLK1, CLK4, CLNK, CLSPN, CMIP, CNIH2, CNNM2, CNOT12, CNPPD1, CNTLN, COL1A2, COLGALT1, COPRS, COQ10B, COXFA4L3, CPD, CRACDL, CRBN, CREM, CROT, CRYBG3, CSGALNACT2, CSNK1G2, CSRNP1, CST7,
CTSA, CTSB, CTSW, CYFIP1, CYLD, CYP51A1, CYSLTR2, CYTH3, CYTIP, DAPK2, DCXR, DDC, DDX43, DDX5, DENND5A, DHRS11, DKKL1, DNAJB13, DNAJB4, DNAJC12, DNASE1L1, DNASE2, DNM1L, DNM3, DNMBP,
DOCK5, DOCK6, DOK1, DRC4, DSPP, DTX1, DTX4, DUSP5, DYNLT3, EBPL, ECI2, EEF2K, EEIG1, EGLN1, EHBP1L1, EHD1, EIF2AK3, ELL2, ELMO2, EMILIN1, ERCC5, EVI2A, EVI5L, EXOC2, EXOC3,
EXOC6, EZH1, F12, F2R, FADS1, FAM151B, FAM174A, FAM234B, FAM3C, FASLG, FBXO8, FCER1G, FDFT1, FDPS, FES, FGL2, FGR, FHIP1B, FLOT2, FNBP1, FNDC3B, FOS, FOSB, FOXN3, FOXO3,
FRMD4B, FUCA2, FURIN, FUT8, FUZ, FXYD5, FYB1, FYCO1, FZR1, GABARAPL1, GADD45B, GALNT6, GALT, GCNT1, GCNT2, GFI1, GGT5, GGTA1, GLMN, GLP1R, GLRX, GNA12, GNB5, GNGT2, GNPTG,
GNS, GOLGA5, GOLIM4, GPAA1, GPC1, GPD2, GPNMB, GPR146, GPR160, GPR171, GPR18, GPR34, GPR35, GPR45, GPR55, GPR68, GPX8, GRAMD1A, GRHL1, GRINA, GRIPAP1, GRK6, GRN, GSAP, GSDMD,
GSK3B, GZMA, GZMB, H1-0, H3-3B, HACD3, HAGHL, HCFC1R1, HDGFL2, HDHD5, HELQ, HEYL, HIC1, HIP1R, HK1, HMGCR, HMGCS1, HNRNPLL, HOOK2, HOOK3, HPGDS, HPSE, HSD17B7, HSDL1, HSPA2,
HTRA2, ICA1, IDE, IDH2, IDI1, IER2, IER5L, IFIH1, IGFLR1, IGSF3, IGSF5, IKBIP, IKBKB, IKZF3, IL12RB1, IL15RA, IL21R, IL34, IMPACT, INAVA, INPP4A, INPP4B, INPP5D, INSIG1, INSRR,
INTU, IRAG2, IRAK2, IRS2, ISG20, ITGA1, ITGAD, ITGAE, ITGAM, ITGAX, ITGB7, ITIH5, ITM2B, ITM2C, IZUMO4, JAK2, JAK3, JAML, JMY, JOSD2, JUN, JUNB, KANSL1, KATNAL1, KBTBD13,
KCNG3, KCNK1, KCTD7, KIF15, KIF19, KIF5B, KLC1, KLC2, KLF6, KLHL5, KLRB1, KMT2E, KNDC1, KREMEN2, KTN1, KY, LAG3, LAMB3, LAT2, LATS2, LDAF1, LDLR, LDLRAD4, LEPROT, LGALS3,
LIME1, LIMK1, LITAF, LOXHD1, LPAR5, LPCAT1, LPIN3, LPXN, LRRC8C, LSS, LYN, LYRM9, LYSMD4, LZTS1, LZTS2, M1AP, MACROH2A1, MALL, MAN2C1, MAP1LC3A, MAP3K8, MAP4K1, MAP4K5, MATK, MBD2,
MBTPS1, MCAM, MCTP2, MDFIC, MEI1, MEIS3, METRNL, MFSD6, MGAT4B, MICAL1, MLKL, MORC1, MOSPD1, MPG, MPP2, MPZL3, MRI1, MRTFA, MSMO1, MTA3, MTHFD2, MTHFSD, MTMR12, MTNR1B, MVB12B,
MVK, MXD1, MXI1, MYO16, MYO1C, MYO1E, MYO3B, N4BP2L1, NAB1, NAP1L3, NAPRT, NAPSA, NATD1, NBR1, NCALD, NCF1, NCMAP, NDFIP1, NDFIP2, NEDD9, NEU3, NEURL3, NHERF2, NIBAN1, NIBAN3,
NKG7, NMB, NMRAL1, NMRK1, NMUR1, NPAS2, NPC2, NRCAM, NT5E, NTAN1, NTF4, NTRK3, NUCB1, NUDT18, NUMBL, OBSCN, OCIAD2, OLFM1, OPTN, OS9, OSBPL3, OSGIN1, OSTF1, P2RX7, P4HA2,
PACSIN2, PAFAH1B3, PALM, PAQR4, PAQR5, PAWR, PBX4, PCYOX1, PDCD1LG2, PDE4A, PDE4B, PDXDC1, PDZD2, PECAM1, PER1, PERP, PEX16, PGGHG, PGLS, PGM2L1, PHACTR2, PHF24, PHKG2, PHOSPHO1, PI4K2B,
PIK3AP1, PIK3CB, PIK3R6, PIM3, PIP4K2A, PIP5K1B, PIWIL2, PKD2, PKP3, PLCG2, PLCXD1, PLD1, PLEK, PLEKHD1, PLEKHF1, PLIN4, PLK3, PLPP5, PLSCR4, PLTP, PMEPA1, PMVK, PNPLA7, POGLUT2, POLK,
PPFIA1, PPIP5K1, PPM1B, PPM1H, PPM1M, PPP1R15A, PPP1R3B, PPP2R5C, PPP3CC, PRAG1, PRDX5, PRF1, PRIMPOL, PRKACB, PRKAR2A, PRKCZ, PRR5, PRRT1, PSD4, PTGER4, PTP4A1, PTPN22, PTPN9, PTPRA, PTPRE,
PVRIG, PWWP2B, PXK, PYGB, PYGL, QSOX1, RAB11FIP4, RAB19, RAB20, RAB22A, RAB24, RAB37, RAB3GAP2, RAB4B, RAB8B, RABEP2, RABGAP1L, RAI14, RAPSN, RASGRF1, RASSF1, RBCK1, RBL1, RBPJ, RCBTB2,
RDX, RETREG2, REXO5, RFC2, RGS1, RGS2, RHOB, RIMKLA, RIN3, RINL, RIOX2, RMDN2, RNF149, RNF19B, RNF43, RPTOR, RRAS, RSRP1, RTN4RL1, RUFY1, RUFY2, RUNDC3B, RUNX3, S100A1, SAV1,
SCEL, SCLY, SCRT1, SEC11C, SEC14L1, SEC24D, SELENOM, SELENON, SEMA6D, SENP2, SEPTIN4, SEPTIN8, SERHL2, SERTAD1, SFMBT1, SGCB, SH2D2A, SH3BP2, SH3TC1, SHC1, SIPA1L1, SKIC2, SKIL, SLA2, SLC16A10,
SLC16A6, SLC20A1, SLC22A15, SLC25A1, SLC25A45, SLC27A1, SLC38A12, SLC39A13, SLC39A4, SLC3A2, SLC41A3, SLC43A3, SLC45A4, SLC46A3, SLC66A3, SLC75A1, SLK, SLMAP, SMIM3, SMPDL3A, SMPDL3B, SMURF2, SMYD2, SNAP23, SNTB1,
SNTB2, SNX18, SNX20, SOAT2, SOCS2, SOCS3, SPP1, SPPL2B, SPRYD3, SPSB1, SPTY2D1, SREBF2, SRGN, SSBP4, ST14, ST8SIA4, STAT1, STAT2, STAT3, STK17B, STX11, STX12, STX17, STX5, STX7,
STXBP1, SUCO, SUMF1, SUOX, SUPT20H, SUSD3, SWAP70, SYTL2, SYTL3, TACC1, TANK, TBC1D24, TENT5C, TESC, TEX2, TGFB3, TGIF1, THEMIS2, TIPARP, TIPRL, TJP2, TM7SF3, TMBIM1, TMCO6, TMEM106A,
TMEM123, TMEM191C, TMEM221, TMEM38B, TMEM9B, TMPRSS6, TNFAIP3, TNFRSF1B, TNFSF12, TNFSF13B, TNS2, TOM1L2, TOMM40L, TOPORS, TOR2A, TP53I13, TPP2, TRADD, TRAFD1, TRIB1, TRIB3, TRIM58, TRIM62, TSPAN14, TSPAN3,
TSPAN9, TWIST2, TYK2, UBA7, UBE2L6, UBL3, UBXN2A, UNC45A, UNKL, USB1, USP20, USP25, USP47, VAMP2, VCPKMT, VIPR2, VMP1, VOPP1, VPS37B, VSIR, WBP1, WDR54, WLS, WWP2, XKR6,
YPEL3, ZBTB38, ZBTB7A, ZC3H6, ZC3H7A, ZDHHC2, ZFP1, ZMYND10, ZNF287, ZNF335, ZNF423, ZNF672

Study: GSE149943
Link: https://rummageo.com/term-search?q=GSE149943
